# GSE196701 1 V 0 ATORVASTATIN MOUSE

Organism: Mus musculus
Source: Enrichr library RummaGEO DrugPerturbations 2025
Set type: genes differentially expressed after treatment with a drug or compound
Resource: https://rummageo.com/

Up-regulated or higher (11):
Arl14 Cfap161 CYP21A2 Efcab3 Gpa33 Itprid1 Pcdha12 Pinlyp Tacr2 Tagln2 Trim55

Study: GSE196701
